Gene list: CPC012 MCF7 24H-km00799-10.0
Species: Homo sapiens
Database: Enrichr library LINCS L1000 Chem Pert
Set type: genes differentially expressed after treatment with a drug or compound
Resource: https://clue.io/

Up-regulated or higher (45):
XRCC4, PCMT1, ZBTB24, ARHGAP22, ADA, WFDC8, PLA2G2E, IDS, WDR7, PPP1CA, ITGA2B, TRPM3, PLXDC1, ANO10, ARHGAP19, KLHL27, ZWILCH, CRELD2, NPTN, TANC2, PTPRC, EDA, HTR2C, LAMP2, PLCE1,
PPP1R14B, TBC1D1, CAPRIN1, FERMT2, AGRN, NRP1, COL4A3, IL22RA1, DNAH3, PPIA, SLC29A1, RFX1, PGAM1, IPPK, TDRD3, PPFIBP2, WASHC3, HTR3A, ZC3H7B, CACNA1G

Down-regulated or lower (43):
- BECN1 (beclin 1)
- ZNF91 (zinc finger protein 91)
- ERAP1 (endoplasmic reticulum aminopeptidase 1)
- CORO2B (coronin 2B)
- ZNF862 (zinc finger protein 862)
- DHRS12 (dehydrogenase/reductase 12)
- OXA1L (OXA1L mitochondrial inner membrane insertase)
- CACNB1 (calcium voltage-gated channel auxiliary subunit beta 1)
- TIMM17B (translocase of inner mitochondrial membrane 17B)
- DDX19A (DEAD-box helicase 19A)
- PMM2 (phosphomannomutase 2)
- ASB4 (ankyrin repeat and SOCS box containing 4)
- TMEM258 (transmembrane protein 258)
- ARPP19 (cAMP regulated phosphoprotein 19)
- BLOC1S1 (biogenesis of lysosomal organelles complex 1 subunit 1)
- ASGR2 (asialoglycoprotein receptor 2)
- FBXO38 (F-box protein 38)
- CGGBP1 (CGG triplet repeat binding protein 1)
- APOB (apolipoprotein B)
- UBE2J1 (ubiquitin conjugating enzyme E2 J1)
- GZMK (granzyme K)
- CEP97 (centrosomal protein 97)
- AIMP2 (aminoacyl tRNA synthetase complex interacting multifunctional protein 2)
- COL8A1 (collagen type VIII alpha 1 chain)
- CYP1A1 (cytochrome P450 family 1 subfamily A member 1)
- EPHA7 (EPH receptor A7)
- CROCC (ciliary rootlet coiled-coil, rootletin)
- FEZ2 (fasciculation and elongation protein zeta 2)
- APOD (apolipoprotein D)
- BRCA2 (BRCA2 DNA repair associated)
- C9 (complement C9)
- CCL5 (C-C motif chemokine ligand 5)
- ASH1L (ASH1 like histone lysine methyltransferase)
- SQOR (sulfide quinone oxidoreductase)
- BLNK (B cell linker)
- GPATCH8 (G-patch domain containing 8)
- CRB1 (crumbs cell polarity complex component 1)
- CHN2 (chimerin 2)
- HESX1 (HESX homeobox 1)
- CASKIN2 (CASK interacting protein 2)
- APOC4 (apolipoprotein C4)
- CDHR1 (cadherin related family member 1)
- RAB27A (RAB27A, member RAS oncogene family)
